Organism: Homo sapiens
Source: Harmonizome dataset LINCS L1000 CMAP Chemical Perturbation Consensus Signatures
Set type: small molecule perturbation
Association: gene-small molecule associations by differential expression of gene following small molecule perturbation
Measurement: gene expression by L1000 assay

Increased expression (8):
- UBE2D4 (ubiquitin conjugating enzyme E2 D4)
- IL13RA1 (interleukin 13 receptor subunit alpha 1)
- UBE2NL (ubiquitin conjugating enzyme E2 N like (gene/pseudogene))
- CCL15 (C-C motif chemokine ligand 15)
- ZFP37 (ZFP37 zinc finger protein)
- LOC100130331 (POTE ankyrin domain family, member F pseudogene)
- MYT1 (myelin transcription factor 1)
- PRKG2 (protein kinase cGMP-dependent 2)

Decreased expression (15):
POLR2I, CAPNS1, RBM42, TMEM147, TBCB, SIK1, EML1, LSM14A, KMT2B, MAPK8IP3, GPI, MAST4, SUPT5H, DCTN1, APBB1

Set: BRD-K77429897
